Gene list: CPC013 VCAP 6H-BRD-K64606589-10.0
Species: Homo sapiens
Database: Enrichr library LINCS L1000 Chem Pert
Set type: genes differentially expressed after treatment with a drug or compound
Resource: https://clue.io/

Up-regulated or higher (96):
- ACOT11 (acyl-CoA thioesterase 11)
- ADH5 (alcohol dehydrogenase 5 (class III), chi polypeptide)
- ALAS1 (5'-aminolevulinate synthase 1)
- ALOX5AP (arachidonate 5-lipoxygenase activating protein)
- ANKRA2 (ankyrin repeat family A member 2)
- AP3S2 (adaptor related protein complex 3 subunit sigma 2)
- APIP (APAF1 interacting protein)
- APOE (apolipoprotein E)
- ARHGAP28 (Rho GTPase activating protein 28)
- ARID1A (AT-rich interaction domain 1A)
- ARL4C (ARF like GTPase 4C)
- ASIC2 (acid sensing ion channel subunit 2)
- ATP2B1 (ATPase plasma membrane Ca2+ transporting 1)
- AURKA (aurora kinase A)
- AVP (arginine vasopressin)
- BABAM2 (BRISC and BRCA1 A complex member 2)
- BATF (basic leucine zipper ATF-like transcription factor)
- BEST2 (bestrophin 2)
- C11orf71 (chromosome 11 open reading frame 71)
- C1orf35 (chromosome 1 open reading frame 35)
- C1QA (complement C1q A chain)
- C1QB (complement C1q B chain)
- CA12 (carbonic anhydrase 12)
- CACNB2 (calcium voltage-gated channel auxiliary subunit beta 2)
- CALCRL (calcitonin receptor like receptor)
- CCDC144A (coiled-coil domain containing 144A)
- CCDC59 (coiled-coil domain containing 59)
- CCKBR (cholecystokinin B receptor)
- CCL18 (C-C motif chemokine ligand 18)
- CCNA1 (cyclin A1)
- CCR9 (C-C motif chemokine receptor 9)
- CD44 (CD44 molecule (IN blood group))
- CELSR3 (cadherin EGF LAG seven-pass G-type receptor 3)
- CENPC (centromere protein C)
- CEP170 (centrosomal protein 170)
- CEP85 (centrosomal protein 85)
- CFH (complement factor H)
- CHMP6 (charged multivesicular body protein 6)
- CHRDL1 (chordin like 1)
- COL11A2 (collagen type XI alpha 2 chain)
- CORO1A (coronin 1A)
- CPN2 (carboxypeptidase N subunit 2)
- CRH (corticotropin releasing hormone)
- DAG1 (dystroglycan 1)
- DCLK1 (doublecortin like kinase 1)
- DDX52 (DExD-box helicase 52)
- DMTN (dematin actin binding protein)
- DNAH3 (dynein axonemal heavy chain 3)
- DNAH6 (dynein axonemal heavy chain 6)
- DPM2 (dolichyl-phosphate mannosyltransferase subunit 2, regulatory)
- DSG2 (desmoglein 2)
- E2F3 (E2F transcription factor 3)
- ELP4 (elongator acetyltransferase complex subunit 4)
- EPHA3 (EPH receptor A3)
- EPS8L1 (EPS8 signaling adaptor L1)
- FIS1 (fission, mitochondrial 1)
- FKBP3 (FKBP prolyl isomerase 3)
- FRS2 (fibroblast growth factor receptor substrate 2)
- FXYD5 (FXYD domain containing ion transport regulator 5)
- GADD45A (growth arrest and DNA damage inducible alpha)
- GHR (growth hormone receptor)
- GHRHR (growth hormone releasing hormone receptor)
- GNAI3 (G protein subunit alpha i3)
- GPAA1 (glycosylphosphatidylinositol anchor attachment 1)
- GRTP1 (growth hormone regulated TBC protein 1)
- GSTM1 (glutathione S-transferase mu 1)
- HSPH1 (heat shock protein family H (Hsp110) member 1)
- IGHM (immunoglobulin heavy constant mu)
- ISOC1 (isochorismatase domain containing 1)
- LAMA3 (laminin subunit alpha 3)
- LDHC (lactate dehydrogenase C)
- LDLRAP1 (low density lipoprotein receptor adaptor protein 1)
- LHFPL6 (LHFPL tetraspan subfamily member 6)
- LILRA6 (leukocyte immunoglobulin like receptor A6)
- LOC220594
- MAP3K4 (mitogen-activated protein kinase kinase kinase 4)
- MELK (maternal embryonic leucine zipper kinase)
- NAXD (NAD(P)HX dehydratase)
- NOTCH1 (notch receptor 1)
- P4HTM (prolyl 4-hydroxylase, transmembrane)
- PLS1 (plastin 1)
- PPIL2 (peptidylprolyl isomerase like 2)
- PPP2R5D (protein phosphatase 2 regulatory subunit B'delta)
- PRCP (prolylcarboxypeptidase)
- PRKCQ (protein kinase C theta)
- PTPRC (protein tyrosine phosphatase receptor type C)
- PTPRF (protein tyrosine phosphatase receptor type F)
- RETREG2 (reticulophagy regulator family member 2)
- SPAG7 (sperm associated antigen 7)
- STK10 (serine/threonine kinase 10)
- TEX41 (testis expressed 41)
- TMEM97 (transmembrane protein 97)
- USF2 (upstream transcription factor 2, c-fos interacting)
- ZNF451 (zinc finger protein 451)
- ZNF586 (zinc finger protein 586)
- ZNF79 (zinc finger protein 79)

Down-regulated or lower (78):
- ADGRE3 (adhesion G protein-coupled receptor E3)
- CASP3 (caspase 3)
- DNAJC4 (DnaJ heat shock protein family (Hsp40) member C4)
- OXCT1 (3-oxoacid CoA-transferase 1)
- EIF3G (eukaryotic translation initiation factor 3 subunit G)
- KLHL27 (kelch like family member 27)
- AURKA (aurora kinase A)
- CHD3 (chromodomain helicase DNA binding protein 3)
- FTSJ1 (FtsJ RNA 2'-O-methyltransferase 1)
- IGFALS (insulin like growth factor binding protein acid labile subunit)
- MYL9 (myosin light chain 9)
- ACSL5 (acyl-CoA synthetase long chain family member 5)
- P2RY13 (purinergic receptor P2Y13)
- NUP133 (nucleoporin 133)
- ELK4 (ETS transcription factor ELK4)
- COLGALT2 (collagen beta(1-O)galactosyltransferase 2)
- CCDC25 (coiled-coil domain containing 25)
- TBC1D9 (TBC1 domain family member 9)
- LINC01565 (long independently transcribed non-coding RNA 1565)
- KDELR2 (KDEL endoplasmic reticulum protein retention receptor 2)
- SMNDC1 (survival motor neuron domain containing 1)
- NRIP3 (nuclear receptor interacting protein 3)
- PPIA (peptidylprolyl isomerase A)
- METRN (meteorin, glial cell differentiation regulator)
- GPR161 (G protein-coupled receptor 161)
- BRD3OS (BRD3 opposite strand)
- MTDH (metadherin)
- FBXO11 (F-box protein 11)
- PPFIBP2 (PPFIB scaffold protein 2)
- IL17RC (interleukin 17 receptor C)
- CCNC (cyclin C)
- ARL3 (ARF like GTPase 3)
- OGT (O-linked N-acetylglucosamine (GlcNAc) transferase)
- PRDM5 (PR/SET domain 5)
- GPRASP3 (G protein-coupled receptor associated sorting protein family member 3)
- HILPDA (hypoxia inducible lipid droplet associated)
- PRDX6 (peroxiredoxin 6)
- DHRS2 (dehydrogenase/reductase 2)
- HRH3 (histamine receptor H3)
- ATP2C1 (ATPase secretory pathway Ca2+ transporting 1)
- AKT1 (AKT serine/threonine kinase 1)
- NOSIP (nitric oxide synthase interacting protein)
- MPP3 (MAGUK p55 scaffold protein 3)
- AGK (acylglycerol kinase)
- KNG1 (kininogen 1)
- ARAP2 (ArfGAP with RhoGAP domain, ankyrin repeat and PH domain 2)
- CYP2A7P1 (cytochrome P450 family 2 subfamily A member 7 pseudogene 1)
- RERE (arginine-glutamic acid dipeptide repeats)
- ASGR1 (asialoglycoprotein receptor 1)
- CRBN (cereblon)
- KHSRP (KH-type splicing regulatory protein)
- MFNG (MFNG O-fucosylpeptide 3-beta-N-acetylglucosaminyltransferase)
- PHC1 (polyhomeotic homolog 1)
- TRAPPC6A (trafficking protein particle complex subunit 6A)
- PDE4DIP (phosphodiesterase 4D interacting protein)
- HR44
- B4GALT7 (beta-1,4-galactosyltransferase 7)
- NUP93 (nucleoporin 93)
- DMAC2L (distal membrane arm assembly component 2 like)
- ACTR5 (actin related protein 5)
- LYRM1 (LYR motif containing 1)
- TUBB6 (tubulin beta 6 class V)
- DPYD (dihydropyrimidine dehydrogenase)
- IFNA14 (interferon alpha 14)
- DNAH17 (dynein axonemal heavy chain 17)
- DSP (desmoplakin)
- HHEX (hematopoietically expressed homeobox)
- TRMT5 (tRNA methyltransferase 5)
- CROCC (ciliary rootlet coiled-coil, rootletin)
- EID1 (EP300 interacting inhibitor of differentiation 1)
- ARHGAP25 (Rho GTPase activating protein 25)
- ATP4B (ATPase H+/K+ transporting subunit beta)
- SPTAN1 (spectrin alpha, non-erythrocytic 1)
- ATP2A3 (ATPase sarcoplasmic/endoplasmic reticulum Ca2+ transporting 3)
- ADD3 (adducin 3)
- CTNND1 (catenin delta 1)
- CADM4 (cell adhesion molecule 4)
- SHB (SH2 domain containing adaptor protein B)
